Gene set: PRKD3
Organism: Homo sapiens
Source: Harmonizome dataset CM4AI KOLF21J CRISPRi Gene Perturbation Atlas
Set type: gene perturbation
Association: gene-gene perturbation associations by differential expression of gene A following perturbation of gene B
Measurement: gene expression by RNA-seq
protein kinase D3. This gene belongs to the multigene protein kinase D family of serine/threonine kinases, which bind diacylglycerol and phorbol esters. Members of this family are characterized by an N-terminal regulatory domain comprised of a tandem repeat of cysteine-rich zinc-finger motifs and a pleckstrin domain. The C-terminal region contains the catalytic domain and is distantly related to calcium-regulated kinases. Catalytic activity of this enzyme promotes its nuclear localization. This protein has been implicated in a variety of functions including negative regulation of human airway epithelial barrier formation, growth regulation of breast and prostate cancer cells, and vesicle trafficking. [provided by RefSeq, Jan 2015] (NCBI Entrez Gene Database, 23683)

Increased expression (217):
SLC15A5, CFAP126, PIK3C2G, ABLIM3, ABCC3, FAM90A1, CCDC13, RXFP1, ITGB3, CIITA, RSPH10B2, PDZRN4, C3orf38, TMEM184A, POLR2B, GPBAR1, ATP13A4, GABRD, MB, CAMK2A, EIF4E1B, SPI1, BTLA, TMPRSS11F, UMOD,
C8orf48, CRB1, CX3CL1, SLC6A18, NCALD, DNAJC5B, OR52H1, SLC26A1, EGFL6, PLIN4, NANOS2, GFAP, AADACL3, PSCA, CRH, DLX4, PLK5, KIF2B, LBX2, ATOH7, CPLX4, TNFSF4, KCNE1, USP50, GNAT3,
GPR137B, MBD3L3, TUSC2, ASB17, LZTFL1, SP7, OTUD6A, BSX, F7, ITIH2, LRTM3, PNLIPRP2, VGLL4, VGLL2, FMOD, PROC, HSPA6, XKR3, KL, TMEM170A, NECTIN4, ALPG, CBLIF, SPMIP7, CIMIP4,
SSU72L5, H3C13, CTXND1, H2BC12L, DNAAF6, ITPRID1, CFAP157, CCDC42, HNF1B, SMC6, OR51B5, IRF5, CFAP99, PCDHB11, CAPN14, RAB44, SLC22A10, KLHL35, WEE2, CBLN2, ULBP3, TLR5, DLK2, COPE, ADIG,
MTMR11, CDKN2A, CCR9, LSP1, MC1R, GZMM, MS4A6E, PRR22, SMIM22, CEBPE, GPR12, KLHL1, THTPA, AQP7, ARR3, TAS2R50, MAP3K19, GOLGA6B, LCNL1, EDN1, JMJD6, LRRC32, MBOAT4, FOXP2, SOWAHA,
CNTF, STT3A, OR56A4, KCNA6, POLR3E, CLEC4C, ACSBG2, HTR1B, PGR, AKR7A3, POU4F2, ETV3L, MAP1B, SYT6, RAB33A, MSMB, TH, PSKH2, MAB21L3, FOXE1, P2RY13, ANKS4B, MLIP, GPS2, MAT1A,
ITGB7, LRRC24, RAB7B, APOL6, LRRC38, EN1, ATP6V0D2, STRADB, NPR3, PITX3, SLCO1C1, PPP1R3G, CLEC2B, GALNT3, NLRP9, OR51I2, CEACAM20, RNF224, HSPB9, AGR2, PTGDR, NLRP3, PRND, RORC, LVRN,
CROCC2, EPX, AQP10, HHATL, KRTAP12-1, PRSS57, CBX5, BTNL8, IRF2BP2, OPLAH, MGAM, ALKBH6, ZNF382, GALNT8, TBCCD1, RUMY1, NUMB, ABCC1, HBP1, PILRA, TMT1A, TOP2A, PNMA3, NIBAN1, NDUFA9,
PTGR2, LEMD2, YTHDF2, DENR, ACSF3, ZDHHC24, SLC4A8, MARCHF11, RABL6, MCMBP, CLVS1, TMEM158, EDA, GUCD1, QRICH2, BMI1, SMIM24

Decreased expression (110):
- MGARP (mitochondria localized glutamic acid rich protein)
- CNBD1 (cyclic nucleotide binding domain containing 1)
- ATF1 (activating transcription factor 1)
- PIP4K2C (phosphatidylinositol-5-phosphate 4-kinase type 2 gamma)
- EIF4A3 (eukaryotic translation initiation factor 4A3)
- BTRC (beta-transducin repeat containing E3 ubiquitin protein ligase)
- SCYL2 (SCY1 like pseudokinase 2)
- TMEM132A (transmembrane protein 132A)
- TFE3 (transcription factor binding to IGHM enhancer 3)
- RNF152 (ring finger protein 152)
- KCNH7 (potassium voltage-gated channel subfamily H member 7)
- NIPSNAP3B (nipsnap homolog 3B)
- PRSS27 (serine protease 27)
- NPY (neuropeptide Y)
- HBEGF (heparin binding EGF like growth factor)
- GNRH1 (gonadotropin releasing hormone 1)
- NALCN (sodium leak channel, non-selective)
- MBTPS2 (membrane bound transcription factor peptidase, site 2)
- SAAL1 (serum amyloid A like 1)
- ABHD10 (abhydrolase domain containing 10, depalmitoylase)
- PCMTD2 (protein-L-isoaspartate (D-aspartate) O-methyltransferase domain containing 2)
- RUMY3 (RUMY family member 3)
- NINJ2 (ninjurin 2)
- PANK4 (pantothenate kinase 4 (inactive))
- AKR7A2 (aldo-keto reductase family 7 member A2)
- SLC35F6 (solute carrier family 35 member F6)
- CENPVL3 (centromere protein V like 3)
- SCAMP3 (secretory carrier membrane protein 3)
- BSCL2 (BSCL2 lipid droplet biogenesis associated, seipin)
- MUS81 (MUS81 structure-specific endonuclease subunit)
- DUSP1 (dual specificity phosphatase 1)
- HGH1 (HGH1 cochaperone)
- UROS (uroporphyrinogen III synthase)
- NDRG1 (N-myc downstream regulated 1)
- LYST (lysosomal trafficking regulator)
- GARIN2 (golgi associated RAB2 interactor family member 2)
- NUP58 (nucleoporin 58)
- NOTO (notochord homeobox)
- C10orf67 (chromosome 10 open reading frame 67)
- CHCT1 (CHD1 helical C-terminal domain containing 1)
- IGSF22 (immunoglobulin superfamily member 22)
- GRAP (GRB2 related adaptor protein)
- OR2A42 (olfactory receptor family 2 subfamily A member 42)
- RNF227 (ring finger protein 227)
- SLC5A9 (solute carrier family 5 member 9)
- PNLIPRP1 (pancreatic lipase related protein 1)
- TAS2R31 (taste 2 receptor member 31)
- ANKRD61 (ankyrin repeat domain 61)
- TWNK (twinkle mtDNA helicase)
- ADGRE5 (adhesion G protein-coupled receptor E5)
- ISM2 (isthmin 2)
- HCRTR1 (hypocretin receptor 1)
- ARHGEF17 (Rho guanine nucleotide exchange factor 17)
- ASMT (acetylserotonin O-methyltransferase)
- GTF2A1L (general transcription factor IIA subunit 1 like)
- LCP2 (lymphocyte cytosolic protein 2)
- AZIN2 (antizyme inhibitor 2)
- NAP1L5 (nucleosome assembly protein 1 like 5)
- CSPG4 (chondroitin sulfate proteoglycan 4)
- PRKD3 (protein kinase D3)
- GFI1B (growth factor independent 1B transcriptional repressor)
- MYF6 (myogenic factor 6)
- GNA15 (G protein subunit alpha 15)
- AMIGO1 (adhesion molecule with Ig like domain 1)
- TADA2A (transcriptional adaptor 2A)
- FGR (FGR proto-oncogene, Src family tyrosine kinase)
- BTBD18 (BTB domain containing 18)
- PRSS36 (serine protease 36)
- UPK1B (uroplakin 1B)
- CXCR2 (C-X-C motif chemokine receptor 2)
- S100A14 (S100 calcium binding protein A14)
- CDC73 (cell division cycle 73)
- FLYWCH2 (FLYWCH family member 2)
- PPP1CB (protein phosphatase 1 catalytic subunit beta)
- GPR137 (G protein-coupled receptor 137)
- VCPIP1 (valosin containing protein interacting protein 1)
- AP1AR (adaptor related protein complex 1 associated regulatory protein)
- ZBTB24 (zinc finger and BTB domain containing 24)
- GNGT1 (G protein subunit gamma transducin 1)
- MRPL39 (mitochondrial ribosomal protein L39)
- GPR63 (G protein-coupled receptor 63)
- PRRC2C (proline rich coiled-coil 2C)
- PLA2G12A (phospholipase A2 group XIIA)
- SLC39A3 (solute carrier family 39 member 3)
- PLXNC1 (plexin C1)
- HM13 (histocompatibility minor 13)
- BANP (BTG3 associated nuclear protein)
- H2AC13 (H2A clustered histone 13)
- TMSB15C (thymosin beta 15C)
- CSRP1 (cysteine and glycine rich protein 1)
- GPRIN1 (G protein regulated inducer of neurite outgrowth 1)
- CATSPER4 (cation channel sperm associated 4)
- HAX1 (HCLS1 associated protein X-1)
- NBDY (negative regulator of P-body association)
- RNF19A (ring finger protein 19A, RBR E3 ubiquitin protein ligase)
- COA1 (cytochrome c oxidase assembly factor 1)
- NCOA2 (nuclear receptor coactivator 2)
- TRPM6 (transient receptor potential cation channel subfamily M member 6)
- NFE2L1 (NFE2 like bZIP transcription factor 1)
- STOM (stomatin)
- CPNE3 (copine 3)
- METTL6 (methyltransferase 6, tRNA N3-cytidine)
- DUSP16 (dual specificity phosphatase 16)
- ESS2 (ess-2 spliceosome associated protein)
- POLR1F (RNA polymerase I subunit F)
- UBP1 (upstream binding protein 1)
- MYO6 (myosin VI)
- ZC3H7A (zinc finger CCCH-type containing 7A)
- ATXN2 (ataxin 2)
- CNNM2 (cyclin and CBS domain divalent metal cation transport mediator 2)
